# CCL18

Organism: Homo sapiens
Source: Harmonizome dataset LINCS L1000 CMAP CRISPR Knockout Consensus Signatures
Set type: gene perturbation
Association: gene-gene associations by differential expression of gene A following perturbation of gene B
Measurement: gene expression by L1000 assay

chemokine (C-C motif) ligand 18 (pulmonary and activation-regulated). This antimicrobial gene is one of several Cys-Cys (CC) cytokine genes clustered on the q arm of chromosome 17. Cytokines are a family of secreted proteins involved in immunoregulatory and inflammatory processes. The CC cytokines are proteins characterized by two adjacent cysteines. The cytokine encoded by this gene displays chemotactic activity for naive T cells, CD4+ and CD8+ T cells and nonactivated lymphocytes, but not for monocytes or granulocytes. This chemokine attracts naive T lymphocytes toward dendritic cells and activated macrophages in lymph nodes. It may play a role in both humoral and cell-mediated immunity responses. [provided by RefSeq, Sep 2014] (NCBI Entrez Gene Database, 6362)

Increased expression (250):
SPRED2, SELENOP, MGP, RAPSN, SDC2, ALDH1A2, CP, TMSB15A, GET1, PTP4A3, SPRY1, RAMP1, BCHE, SPARCL1, A2M, ARID4A, BST2, CHI3L1, SYBU, SSBP2, SLIT2, KANK2, STAT3, SETBP1, ENPP2,
SERPINF1, APOB, FASN, PLK1, AZGP1, HMGCS1, MX1, MAOA, TNC, HLA-DQA1, CFH, GLUL, RGS5, SPRY4, REEP1, ELOVL5, IFI44L, CD320, NUSAP1, CDC20, PBX3, SEPTIN10, PLPP3, TGFBI, AGAP1,
PDLIM3, GPC3, FXYD6, OGFOD3, ALDH2, SIRT3, GSTT1, BAD, XAF1, COL1A2, SRSF1, BCL2, CST3, NCAM1, TFPI, GPX3, PTN, MPZL2, HOXB2, APOA2, TMT1A, SUB1, RPS4Y1, EMP1, LAMA4,
RTN1, PGC, ANKRD10, CNPY3, C1R, CES1, SPON2, FGFR1, DES, FADS1, PLA2G2A, CHI3L2, IMPA2, SOX11, PRKAR2B, CFI, SMARCA1, ANPEP, FGG, STEAP3, KLHDC2, ASPH, PMP22, ITIH2, CD164,
LRIG1, GSTA4, LY6E, LGR5, DLGAP5, COL3A1, SKP2, P4HB, KLHDC3, MSX1, ALDH3A2, FGL2, KIF20A, GARS1, BIRC5, FAM3C, APLP2, HMGB3, STARD13, SLC29A1, NIPSNAP2, COLEC12, CAMK1, NPM3, APOC3,
MOXD1, IPO5, NOVA1, AKR1B1, NFIC, LMO3, TIMP3, CNTNAP2, OBSL1, F13A1, SPAG16, KCND3, CD81, PAFAH1B1, TCF4, RBPMS, SMTN, OLFM1, GNA11, MICU2, KCNE4, IDH2, TRMT5, NCAPD3, GAL,
IRF8, SERPINA3, CD93, NPY, RAB38, SERPIND1, RBM3, FCGRT, RXRA, ENO2, CAV1, TBCD, THBS4, MYBPC1, PDZD2, OGN, SCD5, ORM1, TIA1, FMOD, IGFBP5, BTBD3, SNAP25, TMOD1, VWA1,
ACAD8, MYO5C, ADAMTSL3, AKR7A2, ELK3, DEGS1, ADGRL3, AHSG, PLCB3, TMEM230, TNNI2, SORBS1, PRKCB, CDC42EP4, ATP2B4, ITGA7, MRPL12, PON3, FXYD1, DYNLL1, APOA1, CDCA3, TNS1, APOC2, DNTT,
DHRS3, PPP1R1A, GUCY1B1, STK39, AKAP7, FCER2, COL6A2, DDOST, CYBC1, CNN3, HNMT, LMNB2, TNKS, DNAJB6, C1RL, AGT, NR0B2, TMEM231, LRP1, ENTREP1, CLEC7A, RCAN2, PCOLCE, DAPK1, RNASE6,
CENPF, CIT, CRLF1, RBFOX2, PSD3, C5, ERBB3, TMEM135, CD99, GABBR1, C4BPA, IFT81, KCNK3, NES, ZFP36L1, PPP1CB, PTGIS, PLOD1, EML3, RUFY3, ASGR1, IQGAP2, TRRAP, COL15A1, SFRP1

Decreased expression (249):
TCN1, S100P, STXBP2, BAMBI, MAP7, TIMM22, ANXA1, TRIM29, CALB1, SLC39A8, INHBA, MPO, BASP1, AQP3, TUFT1, S100A10, MT1X, H2BC5, ALCAM, PIP4K2C, KLK10, S100A8, KLK11, S100A9, ADIRF,
HTRA1, CHAC1, MICAL2, LXN, RRAGD, ELANE, HSPA1A, HMGCS2, CRISP3, DNAJC12, NEBL, KRT5, SGK1, S100A12, CDKN1A, FOLR1, KRT14, JCHAIN, MACIR, TFF1, MT1F, PRSS21, CST7, WWC1, SCGB2A2,
CEACAM6, SIK1, BHLHE41, AOC1, CYTIP, MARCKS, SLC38A1, TACSTD2, ANXA3, TSLIG3A, TARP, SORL1, PDZK1IP1, CXCL8, CTSD, KCNJ15, PTGER4, PRTN3, TPD52, MAP1LC3B, LCN2, RIPK2, PPP1R16B, CPA3, SLC31A2,
HSD11B2, PIP5K1B, CAST, EVI2A, THBS1, VAMP8, CEMIP, WFDC1, ABHD4, GREM1, MFAP3L, SLC12A2, PI3, HK2, CEACAM8, FBXO11, AMIGO2, EAF2, ITK, UQCRH, RALA, BCL2A1, LINC00623, BTG1, MAL,
SLC12A1, CD55, DNAJC6, CXCL1, GALC, PAN2, ABLIM1, SPRR3, PRG2, SLC2A10, COL11A1, DEFA4, RRS1, AREG, CYP27B1, CXCL5, AZU1, HSPH1, ADD3, CLIC5, PTK6, SLC18A1, UMOD, ERP44, SERPINB5,
TOB1, CXCL12, CORO1A, MT1H, RCAN1, SERPINB2, GATA6, RPS27L, ISG20, RAB29, FOSL2, GALNT3, HMOX1, ERAP2, DAXX, PRKACB, KLK6, XBP1, KRT6A, PTGER2, MT1G, NGRN, CA12, IL32, GSTM3,
PIK3IP1, IKBKE, MS4A3, CLC, MT1HL1, GPX2, CAMK2N1, PITX3, NPAS2, FMO1, PPP3CA, DHRS2, WIPI1, UPP1, AHSP, ZYX, IRS2, STATH, FXYD3, STK10, FCN1, SLC2A1, ELF1, PTPRK, SH3GL2,
ALOX5, PAWR, CCN2, SYT1, GPRC5A, S100A7, GALNT14, PDCD4, LY75, MAP4K4, BMP7, TPD52L1, SLC30A1, SPOCK1, BMP6, SLC27A2, EDN1, ZC3H12A, CDR2, GADD45A, SLC35A3, BBOX1, COL10A1, IL33R, RGS4,
SLC44A4, SAT1, TSPAN8, NPHS2, SUPV3L1, ABCC1, FERMT1, TAF1D, MGAM, BTG2, HERPUD1, ASS1, CTSW, HBD, DYRK2, PLA2G4A, PPM1H, DNAJB1, SEL1L3, AP1G1, KL, CD27, CA2, MKNK2, KLHL24,
IFI27, TKTL1, MICB, CRELD2, TXNIP, CNOT4, PPDPF, BIRC3, BHMT, GPI, GUCY2C, MYLIP, NMRK1, DPEP1, SLC15A2, TIPARP, RRAGC, CSTA, FSCN1, MORC4, HSP90AA1, BPI, DGKA, ZBTB10

Link: https://ncbi.nlm.nih.gov/gene/6362
